Gene list: AB-63-UX23_0.1uM
Species: Homo sapiens
Database: Harmonizome dataset NIBR DRUG-seq U2OS MoA Box Gene Expression Profiles
Description: Dose=0.1uM, 1-(5-Isoquinolinesulfonyl)-2-Methylpiperazine (Novartis, 3542)
Link: https://pubchem.ncbi.nlm.nih.gov/compound/3542
Set type: drug perturbation
Association: gene-drug perturbation associations by differential expression of gene following drug perturbation
Measurement: gene expression by RNA-seq

Increased expression (4):
- MYL12B (myosin light chain 12B)
- GPX4 (glutathione peroxidase 4)
- LAMTOR4 (late endosomal/lysosomal adaptor, MAPK and MTOR activator 4)
- NUDT1 (nudix hydrolase 1)

Decreased expression (1):
- SS18 (SS18 subunit of BAF chromatin remodeling complex)
